Organism: Homo sapiens
Source: Harmonizome dataset Tahoe Therapeutics Tahoe 100M Perturbation Atlas
Set type: drug perturbation
Association: gene-drug perturbation associations by differential expression of gene following drug perturbation
Measurement: gene expression by RNA-seq

Increased expression (100):
DNAJC15, INTS6, LMO7, CYP3A5, LRCH1, EXT1, SMAD3, HCN1, ANXA2, GCLC, GMDS, RNF213, EPSTI1, SPTBN1, ARHGAP26, CTNNA1, PLSCR2, ZSWIM6, ELOF1, EFNB2, LPP, VMP1, ASPH, RSAD2, TOX3,
NFAT5, ANKRD10, BTBD9, PRKCA, FNDC3B, VCL, ERN1, DSCAM, CATSPERB, RIGI, DDX60, SYNE2, TRIO, MYO1E, GULP1, EZR, SHB, RAD51B, FNIP2, TUFT1, AKAP13, SP100, POF1B, PLSCR1, PDLIM5,
ZBTB20, STS, TNFRSF21, PHF3, SQSTM1, DST, TSHZ2, NABP1, CTBP2, EGLN3, DDX60L, PARP14, HIVEP2, KYNU, DUSP10, SLC2A1, ITGA6, N4BP2L2, NCKAP5, ATXN1, GK, CHST11, SIPA1L2, RDH10, KIAA1217,
MSI2, LRBA, ERRFI1, LURAP1L, UBAP2, SPTAN1, MED13, HOMER1, MX1, LAMA4, EFNA5, PRKCE, SAMD12, TM4SF19, CRIM1, AREG, PADI1, MAML2, MCU, CEMIP2, SERINC5, AFF1, PRELID2, USP53, HKDC1

Decreased expression (100):
- B2M (beta-2-microglobulin)
- TPT1 (tumor protein, translationally-controlled 1)
- LCN2 (lipocalin 2)
- HLA-B (major histocompatibility complex, class I, B)
- PTMA (prothymosin alpha)
- IFI6 (interferon alpha inducible protein 6)
- RPL35A (ribosomal protein L35a)
- HSP90B1 (heat shock protein 90 beta family member 1)
- TMSB10 (thymosin beta 10)
- FTL (ferritin light chain)
- LOC102724023 (glutamine amidotransferase class 1 domain containing 3B)
- GAPDH (glyceraldehyde-3-phosphate dehydrogenase)
- RPS6 (ribosomal protein S6)
- IFI27 (interferon alpha inducible protein 27)
- RPL23 (ribosomal protein L23)
- C6orf132 (chromosome 6 open reading frame 132)
- HLA-A (major histocompatibility complex, class I, A)
- EIF1 (eukaryotic translation initiation factor 1)
- HSPA5 (heat shock protein family A (Hsp70) member 5)
- ZFP36L1 (ZFP36 like 1 zinc finger CCCH-type)
- RPS19 (ribosomal protein S19)
- RPL7L1 (ribosomal protein L7 like 1)
- RPLP1 (ribosomal protein lateral stalk subunit P1)
- RPL19 (ribosomal protein L19)
- RPL26 (ribosomal protein L26)
- RPL37A (ribosomal protein L37a)
- RPS3 (ribosomal protein S3)
- CALR (calreticulin)
- RPL34 (ribosomal protein L34)
- RPS27 (ribosomal protein S27)
- PRRC2C (proline rich coiled-coil 2C)
- MT2A (metallothionein 2A)
- ZMYND8 (zinc finger MYND-type containing 8)
- P4HB (prolyl 4-hydroxylase subunit beta)
- TXNIP (thioredoxin interacting protein)
- MACC1 (MET transcriptional regulator MACC1)
- RPS8 (ribosomal protein S8)
- MPHOSPH8 (M-phase phosphoprotein 8)
- EGR1 (early growth response 1)
- TPM4 (tropomyosin 4)
- NDRG1 (N-myc downstream regulated 1)
- RPL12 (ribosomal protein L12)
- HLA-C (major histocompatibility complex, class I, C)
- LYZ (lysozyme)
- RPS12 (ribosomal protein S12)
- IFITM3 (interferon induced transmembrane protein 3)
- S100A6 (S100 calcium binding protein A6)
- RPL11 (ribosomal protein L11)
- RPL31 (ribosomal protein L31)
- RPL37 (ribosomal protein L37)
- CANX (calnexin)
- UQCRB (ubiquinol-cytochrome c reductase binding protein)
- PLA2G2A (phospholipase A2 group IIA)
- ELF3 (E74 like ETS transcription factor 3)
- SLC38A1 (solute carrier family 38 member 1)
- PDIA3 (protein disulfide isomerase family A member 3)
- SERF2 (small EDRK-rich factor 2)
- DSTN (destrin, actin depolymerizing factor)
- CST3 (cystatin C)
- RPL9 (ribosomal protein L9)
- ARL6IP1 (ARL6 interacting reticulophagy regulator 1)
- ZKSCAN1 (zinc finger with KRAB and SCAN domains 1)
- CXCL8 (C-X-C motif chemokine ligand 8)
- RPL35 (ribosomal protein L35)
- PABPC1 (poly(A) binding protein cytoplasmic 1)
- S100A9 (S100 calcium binding protein A9)
- HSP90AA1 (heat shock protein 90 alpha family class A member 1)
- SRRM2 (serine/arginine repetitive matrix 2)
- NPM1 (nucleophosmin 1)
- HLA-E (major histocompatibility complex, class I, E)
- GOLGA4 (golgin A4)
- RNF149 (ring finger protein 149)
- TOP2A (DNA topoisomerase II alpha)
- ISG15 (ISG15 ubiquitin like modifier)
- EPCAM (epithelial cell adhesion molecule)
- SET (SET nuclear proto-oncogene)
- RPS24 (ribosomal protein S24)
- RPLP2 (ribosomal protein lateral stalk subunit P2)
- RPL36A (ribosomal protein L36a)
- RPS17 (ribosomal protein S17)
- RPS13 (ribosomal protein S13)
- RACK1 (receptor for activated C kinase 1)
- TPI1 (triosephosphate isomerase 1)
- ERC2 (ELKS/RAB6-interacting/CAST family member 2)
- NPEPPS (aminopeptidase puromycin sensitive)
- AKAP9 (A-kinase anchoring protein 9)
- KRT19 (keratin 19)
- RPS29 (ribosomal protein S29)
- POTEF (POTE ankyrin domain family member F)
- KPNB1 (karyopherin subunit beta 1)
- RHOBTB3 (Rho related BTB domain containing 3)
- WDR45B (WD repeat domain 45B)
- DIAPH3 (diaphanous related formin 3)
- H1-0 (H1.0 linker histone)
- YWHAB (tyrosine 3-monooxygenase/tryptophan 5-monooxygenase activation protein beta)
- BCLAF1 (BCL2 associated transcription factor 1)
- BMP4 (bone morphogenetic protein 4)
- RPL30 (ribosomal protein L30)
- POMP (proteasome maturation protein)
- CSTB (cystatin B)

Set: 8-Hydroxyquinoline_COLO 205
8-Hydroxyquinoline perturbation in COLO 205 cell line (Tahoe Therapeutics)
